# TGF Beta-1 Human Recombinant-5 ng/ml in DMSO-Rat-Primary rat hepatocytes-0.67d

Organism: Rattus norvegicus
Source: Enrichr library DrugMatrix
Set type: genes differentially expressed in rat or human cells and tissues after a compound
Resource: https://ntp.niehs.nih.gov/drugmatrix/

Up-regulated or higher (355):
A2m Abcb11 Abhd2 Acaa2 Acads Acot9 Acsl1 Acsl4 Acta1 Adam15 Adora3 Adss2 Adtrp Agrn Agt Ak3 Akap4 Akr1a1 Aldh3a2 Anapc5 Ankrd13c Anp32a Anxa5 Apoa2 Apoa5
Apoc1 Arf4 Arfgef1 Arhgef7 Arl8b Atp5f1d Atp6ap2 Atp6v1a Atp6v1c1 Bag3 Baz1b Bmp1 Btg2 Cacul1 Canx Cavin3 Ccdc51 Ccl2 Ccn2 Cd14 Cd2ap Cd63 Cdh1 Cdipt Cdv3l1
Cfl1 Chordc1 Cib1 Cldn3 Clta Cmc1 Cmtr1 Cnn3 Coa5 Col18a1 Copb2 Coq4 Cstb Ctf1 Ctsl Cxcl1 Cxcl16 Cxcl9 Cyb5a Cycs Cyp1a2 Cyp2c22 Dapk1 Ddi2 Ddx1
Ddx39a Ddx54 Dio3 Dnaja2 Dnpep Dohh Dpyd Dsp Dstn Dusp2 Dusp22 Dusp3 Eef2 Ehd1 Eif2b4 Eif4a1 Eif4e2 Eif4g2 Enc1 Etf1 F5 Fads3 Fam91a1 Fat1 Fetub
Fhl2 Flna Fnbp4 Fndc3b Fst Furin G3bp2 Gabarap Gdi2 Gem Gfer Gnptg Gpx2 Gpx3 Grhpr Gspt1 Gstp1 Gucy1b2 Gypc Hbs1l Herc4 Hipk2 Hmga2 Hmgn1 Hmox1
Hnrnpm Hp Hprt1 Hspa8 Iars1 Ibsp Ifrd1 Ilk Immt Inhbe Itgb1 Jkamp Kank1 Kcna2 Kdelr2 Khk Klf6 Kmt5a Kmt5c Lamp2 Larp7 Ldhal1 Lgals3 LOC100125365 LOC100910973
LOC120102456 LOC685548 Lrrc42 Lsr Ltap1 Lurap1l Lypla2 Mag Map2k1 Map2k5 Mapk6 Marcksl1 Mat2b Mbd3 Med1 Mfge8 Mgat1 Mgat3 Mgat4b Mgst1 Mrfap1 Mrpl41 Mrps5 Msmo1 Mterf4
Mtmr11 Mtus1 Myadm Myh9 Nap1l4 Ncln Ndufa5 Nedd4 Nek9 Ninj1 Nipsnap3a Nit1 Nme1 Notch2 Nptxr Nr0b2 Nr1h3 Nup37 Orm1 Osgin1 P4hb Pabir1 Parp2 Pdlim1 Pdlim5
Pecr Perp Pgap6 Pi4ka Pkp2 Plat Plbd2 Plcg1 Plin3 Pmvk Polr3a Pon2 Popdc2 Ppfibp1 Ppif Ppp1ca Ppp3r1 Prdx1 Prdx2 Prelid1 Prkci Proc Prph Prr13 Psma1
Psma2 Psma4 Psmb4 Psmc1 Psmd3 Psmd4 Psme2 Psme3 Psme4 Ptprj Pttg1ip Puf60 Rab11fip5 Rab6a Rac1 Rars2 Rbbp7 Rbm10 Rbp1 Reep6 Retsat Rexo4 Rfwd3 RGD1309362 RGD1561117
Rhoa Rhoc Rmi1 Rnf19a Rnpep Rnps1 Rpl6 Rps11 Rps15 Rrp7a Rsad2 S100a10 S100a16 Sc5d Scamp2 Septin2 Septin9 Serpina10 Serpina3n Serpinb9 Sert1 Sertad1 Skic8 Slain2 Slc16a3
Slc25a3 Slc27a2 Slc2a1 Slc31a2 Slc38a2 Slc40a1 Slpi Smad5 Sms Snw1 Sod2 Sox4 Spcs3 Sptbn1 Srsf11 Ssr2 Stap2 Stat3 Stmn1 Swi5 Tacr1 Tagln Tagln2 Taldo1 Tardbp
Tbca Tcp1 Tecpr1 Tes Tgif1 Tgm2 Tgoln2 Tjp2 Tln1 Tmem205 Tmem222 Tmem223 Tmem43 Tmem50a Tmod3 Tnfrsf12a Tnip1 Tns1 Top1 Tpm4 Tpp1 Tprg1l Trappc10 Trim28 Tsc22d1
Tsku Ttc1 Ttn Tuba1b Tubb4b Tubb5 Txn1 Txndc12 Ube2g2 Ube2j2 Ube2z Ubl3 Ubqln1 UGT1A6 Vdac2 Vdac3 Vegfa Vkorc1 Vps11 Vps51 Vps72 Wbp2 Wdr1 Wfdc2 Wsb2
Yrdc Ythdf3 Ywhah Zc3h15-ps3 Zwint

Down-regulated or lower (245):
Aasdhppt, Abcf1, Acta2, Actl6a, Adi1, Ahcy, Ajuba, Akr1b15, Akr7a3, Alb, Alkbh3, Ammecr1l, Anapc11, Apcs, Apoa1, Apoe, Apoo, Asgr1, Atp5f1a, Atp5mc3, Atp5pb, Atp6v1f, Azgp1, Babam2, Bax,
Bcap31, Bckdhb, Bkgd, Bms1, Bola1, Bri3, Bsg, Bzw1, C18h18orf32, C1h11orf98, C1s, C4bpb, C5h1orf174, C9, Ca3, Camk2n1, Cd1d1, Cdc50a, Cdh17, Ces1c, Cfi, Churc1, Cisd1, Cks2, Clcc1,
Clk2, Clu, Comt, Comtd1, Cops6, Cox5a, Cox7a2l, Cox7b, Cp, Cpb2, Cr1l, Creg1, Ctsf, Cyp1a1, Cyp2c11, Cyp2c6, Cyp2e1, Cyp3a18, Cyp3a23-3a1, Cyp51, Ddx50, Dmac1, Dnajb9, Dnajc15, Dus1l,
Dynll2, Ebpl, Eif4ebp1, Eif5, Enpep, Enpp3, Ephx1, Ephx2, Esam, Esd, Fabp1, Fabp7, Fam120a, Fam162a, Fbxo7, Fth1, Gadd45a, Gamt, Gars1, Gbe1, Gc, Grk2, Grpel1, Gsta2, Gstm1, Gsta3,
Gstt3, Gtf2h5, Hadhb, Havcr1, Hcfc1r1, Hdhd5, Hikeshi, Hmgn3, Hnrnpf, Hrg, HSD3B, Hspa5, Hspe1, Itih3, Itih4, Lamp1, Lcn2, Ldha, Litaf, Lrp2, Lsm5, Macrod1, Maml3, Man2c1, Mast4,
Mgmt, Micos10, Minpp1, Mogs, Mpc1, Mrpl10, Mrpl28, Mrpl53, Mrps30, Mrps33, Mrto4, Mtarc2, Ndufa3, Ndufaf8, Ndufb10, Ndufb5, Nedd8, Nlgn2, Npm1, Nrep, Nupr1, Pacc1, Pah, Park7, Pdcd6,
Pdrg1, Pfdn2, Pgk1, Phb2, Pigr, Plg, Pold4, Pole4, Polr1h, Pon1, Pqbp1, Prkd2, Psat1, Psma5, Psmb7, Psmd6, Ptgr1, Pts, Purb, Rab11a, Rab17, Rab5if, Raly, Ran, Rarres2,
Rbis, Rbm8a, Renbp, RGD1564906, Rheb, Rida, Rnase4, Rnf10, Rnf7, Rnh1, Rnls, Rpl10a, Rpl12, Rpl21, Rpl23, Rpl29, Rpl39, Rps10, Rps17, Rps19, Rps20, Rps3a, Rps5, Rps8, Scamp4,
Scp2, Sdcbp, Sec11a, Selenof, Selenop, Serpina3c, Serping1, Sft2d2, Sh3bgr, Skap2, Slc35f5, Slc3a2, Slc48a1, Snrpel1, Snx3, Sod1, Spp2, Srsf5, Stx4, Sult1e1, Tars1, Timm10, Timm13, Tmed9, Tmem128,
Tmem147, Tmem14c, Tmem183a, Tmem256, Ugdh, Ugp2, Ugt2b15, Upb1, Uqcc2, Uqcrc2, Urah, Urod, Vps29, Vtn, Xpo1, Xylb, Ybx3, Zfp36l1, Zfx
